Organism: Homo sapiens
Source: Harmonizome dataset LINCS L1000 CMAP Signatures of Differentially Expressed Genes for Small Molecules
Set type: small molecule perturbation
Association: gene-small molecule associations by differential expression of gene following small molecule perturbation
Measurement: gene expression by L1000 assay

Increased expression (47):
- ZNF395 (zinc finger protein 395)
- EXT1 (exostosin glycosyltransferase 1)
- SRGN (serglycin)
- PKP2 (plakophilin 2)
- TTC39A (tetratricopeptide repeat domain 39A)
- AZGP1 (alpha-2-glycoprotein 1, zinc-binding)
- SLC6A8 (solute carrier family 6 member 8)
- APBB2 (amyloid beta precursor protein binding family B member 2)
- 1060P11.3
- STON1 (stonin 1)
- IGF2R (insulin like growth factor 2 receptor)
- TAGLN (transgelin)
- PLN (phospholamban)
- OSBPL10 (oxysterol binding protein like 10)
- HSPA6 (heat shock protein family A (Hsp70) member 6)
- S100A8 (S100 calcium binding protein A8)
- XIST (X inactive specific transcript)
- MTSS1 (MTSS I-BAR domain containing 1)
- VEGFA (vascular endothelial growth factor A)
- NUPR1 (nuclear protein 1, transcriptional regulator)
- CLIC5 (CLIC family member 5)
- ALOX5 (arachidonate 5-lipoxygenase)
- CD24 (CD24 molecule)
- MMP1 (matrix metallopeptidase 1)
- DKK3 (dickkopf Wnt signaling pathway inhibitor 3)
- RBM34 (RNA binding motif protein 34)
- COL10A1 (collagen type X alpha 1 chain)
- GRB7 (growth factor receptor bound protein 7)
- TMX4 (thioredoxin related transmembrane protein 4)
- GIMAP4 (GTPase, IMAP family member 4)
- RAPGEF5 (Rap guanine nucleotide exchange factor 5)
- ZFP36L2 (ZFP36 like 2 zinc finger CCCH-type)
- SUPV3L1 (Suv3 like RNA helicase)
- SULF1 (sulfatase 1)
- STS (steroid sulfatase)
- CEACAM1 (CEA cell adhesion molecule 1)
- DCN (decorin)
- TESK1 (testis associated actin remodelling kinase 1)
- FLT1 (fms related receptor tyrosine kinase 1)
- P3H2 (prolyl 3-hydroxylase 2)
- VPS72 (vacuolar protein sorting 72 homolog)
- GSDMB (gasdermin B)
- TMSB15A (thymosin beta 15A)
- GNA15 (G protein subunit alpha 15)
- DENND1B (DENN domain containing 1B)
- RCAN2 (regulator of calcineurin 2)
- NFATC4 (nuclear factor of activated T cells 4)

Decreased expression (46):
AKR1C1, AKR1C2, ALDH1A3, ALDH3A1, BATF3, BZW2, C1S, CCL19, CCR7, CDCA4, CPS1, CTSC, CXCL5, DEFB1, DKK1, DUSP6, EIF4A3, F3, GRWD1, IL6, KCNJ15, KCNJ16, KDM5D, KRT7, KYNU,
MGLL, NFIB, NPC2, OAT, PHLDA1, POLG2, POPDC3, PROM1, RPL36, S100A11, SFRP1, SGK1, SNHG32, TFF3, TFPI, TGFBI, TIAM1, TM9SF3, TNC, TRBC1, TSPAN13

Gene list: BRD-K59273480_PROPENTOFYLLINE_A549_24.0_h_10.0_um
